Genes Down-Regulated In Expression In Cerebellum Of 10 Wk N171-82Q HD Mice GSE44306
Homo sapiens, Enrichr library HDSigDB Human 2021

Study: GSE44306
Set type: gene signatures collected for Huntington's disease research
Resource: https://www.hdinhd.org/

Genes (1365):
PLK5, ADAMTS13, CPNE9, MIR346, TXNDC8, PHF20, BOC, SH3GL2, USP17L28, ISM2, BMF, ST8SIA5, ABCC8, RASGRP1, RIMS1, ZNF324B, EEF2K, DCAKD, ATG4D, LDLRAD3, DIRAS2, MIR185, AGTR2, FGF12, IL20RB,
TRPC5, GNAI1, FMN1, PLXDC1, CKMT1A, BRPF1, EIF4E, IQUB, ARHGAP26, CES4A, PACSIN3, PRSS29P, JUNB, PIK3R3, IGFBP5, CNPY1, FZD7, FGF11, HOXA11, ANKRD24, NXPH3, MATK, GUCA1B, CTNS, CBLN1,
HAMP, ITGB5, CCKBR, FGF17, SLC25A29, GRB7, PTAR1, MAP4, UCN2, BGLAP, MANBA, TMEM266, DOCK9, DOCK4, KCNA1, LURAP1, MISP, STK35, RMND1, GPRC5B, ABHD6, MYH9, FAM81B, MROH5, SLC16A6,
KMT5C, TMEM200A, FBXW10B, HES2, USP17L26, MTCL1, ABCA8, SHANK2, MINDY1, ZFP69, CTSK, SCN4B, STX1B, USP2, MARCHF11, PDE1C, TNFRSF4, SERPINA3, TMEM88, ZNF296, FBXL22, TRNP1, GAS7, TRAV12-1, ADAM23,
LZTS2, PLEKHF1, TAOK3, CAMK1D, SVEP1, FOXN3, BNIPL, TRIM62, MCTP1, CCN4, KCNK12, PPFIA1, FRMPD2B, CALHM3, ZDHHC18, TRIM67, DNAI2, IFNA21, DNAJB8, MREG, RSPH10B, LRRC8E, TLL1, C1QL3, PPP2R2C,
PPFIBP2, NIBAN3, ATP11C, IFNA13, BDNF, USP17L5, A2M, CCNDBP1, PRCP, GPR142, SIPA1L1, CENPS, PRPH2, NAB1, MAGEA6, DAB1, HSPA1B, CCSAP, FNBP1, MSGN1, SNX21, NLRC3, TSPAN17, CNKSR2, PRLHR,
HLF, CD207, IFNA17, FOXP2, ABHD16A, PORCN, SAPCD1, MAGEB1, CARTPT, CEACAM21, FADS6, KDM7A, KRTAP5-7, WDR87, SLC29A1, KLC2, USP17L24, MMP24, CDHR3, RPS6KA1, STK17B, NAT8, CABP1, ARID3A, ELF3,
ZNF354B, ST8SIA1, C3, ANKRD9, APOL2, TP73, C1QTNF1, MIF4GD, CYP4F3, DHRS7C, TRAV22, UNKL, NEB, CCDC92, RSPH10B2, USH1G, GRM2, ZNF804B, TAS2R4, BTG1, MORC2, HSD3B2, NEU2, SPATA31D1, AK4P3,
PKP1, PLCB4, MUC5AC, KLHL34, USP17L6P, DENND4B, OR6C70, AIRN, INSRR, RBFOX3, SPPL2B, ADCY1, PPARGC1B, TMEM45B, SRGAP2, ATF7, TBC1D25, PRKCZ, WFIKKN1, BIK, CD300A, GPRC5C, SLC24A3, STC1, KRT36,
USP17L3, FAM43A, NTNG2, SEBOX, SIDT1, FOS, MYRIP, MIR133B, PLCXD3, PRPF38B, SH2B3, SCUBE2, ODAPH, SOWAHA, ESYT1, KRTAP1-4, PRSS43P, CCNA2, RPP25, PDE2A, DIPK2A, CA4, MAP3K12, PTCHD1, MIR125A,
DUSP5, HEXIM2, DAAM2, ARL4C, FAM131A, HOXB4, SCN2B, PHOSPHO1, CENPS-CORT, SLC8A1, IL12B, MESP2, FBXW10, INA, EGFL8, WIPF3, USP17L18, MIR23B, EGR1, BIN1, ECHDC2, TCL1B, CHN2, ASB9, HRH3,
FGD2, POFUT4, OR51I2, OAF, SMIM38, TMEM139, MANF, DUSP13B, TRAV38-2DV8, TUBA4A, DACT1, APLNR, ACP6, PPEF2, WNT2, IRGC, NAB2, ADAMTS3, IGSF6, FNIP2, SMARCD2, PAQR7, CHRNB2, EYA2, MS4A6E,
SLC47A2, PLEC, GABRE, HEY1, NR4A1, MYO5A, KIFC1, WSCD2, KCNT1, FAM3D, TNS1, CALHM1, ANKRD34A, SCHIP1, CDK19, TMEM229B, COL20A1, HIPK4, RASD2, MIR135B, GPR12, NELL2, KCTD11, NR1D1, PER1,
STAR, CNTN4, CMKLR1, SERTAD1, CITED1, ACSM1, USP17L29, MEP1A, OR2T5, CCL2, PAGR1, DCLK1, TSNAXIP1, MAP4K2, MIR4435-2HG, KRTAP5-10, USP28, CYP2D6, DNAH11, SPATA2, CLSTN2, OLFM3, HSD3B7, TIMM17B, CAPN3,
MEGF11, EXPH5, HSD3B1, DNM1, ARHGEF2, APPL2, TESC, GPHB5, OR2T4, SORCS1, DNASE2, PRR14L, PRRT1, AGER, RGL3, SLC9A5, SLC38A2, ST3GAL5, CDKL5, CA7, STAT2, RAB33A, NEFH, MPZL3, SPATA31D3,
CHIT1, MIR326, ROR1, ANKFN1, KLK7, DOC2GP, YIPF3, NR1D2, MBD6, H6PD, TPPP3, TSPAN4, PENK, PITPNM2, STMN1, SST, SLC2A14, CHRNA10, WEE1, CCDC74A, CCL8, DLGAP1, ATXN1, MAGEB4, CYP11A1,
MPIG6B, FBXL15, TOB2, NPC1L1, TPCN1, GPR22, KRTAP5-2, HR, PDE6G, HMCN1, MLEC, ZNF467, SEPTIN6, IFNA1, UTF1, GALNT7, KCNQ3, ASIC1, DRD5, PRAM1, TMTC4, NAPEPLD, PAN2, OR5P3, CSF3R,
DNAI4, CNR1, SKI, MAGEA3, OR4E1, CEP76, PLCH1, AP5B1, UBTD2, TMEM208, DNALI1, DUSP9, FGF18, ACAP3, CPEB4, PRKCD, ZYX, PCGF5, STAC2, PARD6A, SCNN1G, TMEM91, SLC10A4, TMEM150C, IFNA7,
SPECC1, STRIP2, CNTN2, WNT7A, ADCY8, KIRREL3, HPN, PADI1, GFOD1, RELL1, GAPT, MUTYH, COQ10A, LUZP1, IQCN, AMPD2, PRR16, PNPLA3, MAGEA10, MET, MAF, IFNA14, GRIK3, H2BC11, CD300C,
KIF19, PPFIA4, CPAP, REEP2, SEMA3F, CPLX2, TLE2, SAPCD2, NRN1, MIR212, USP17L25, CACNB4, KRT9, MIR146B, DGKZ, SEMA7A, ASPG, MIR200C, SLC12A3, LRTM1, ETV3L, USP17L7, CORO6, EZH2, FBRSL1,
RAN, TWSG1, USP17L2, MUC20, HES6, GRPEL2, B3GNT8, MIR150, ASPNAT, AP1G2, USP17L27, EPHX1, OR2H1, SYT12, DRD1, TRIM58, DEFB135, SEMA4A, FKBP15, PRUNE1, JPH4, RGS6, CD300LF, PTH2R, LTBP3,
CERS6, BTBD19, APOL3, ADRA1D, PAK1, PAN3, BMP8B, NGEF, NGFR, MRGPRF, PTPN7, GSG1L, KIT, RCOR2, BSN, IDUA, KRTAP1-1, STARD10, PLEKHH3, COL24A1, LPAR5, ARL5B, NEUROD1, ELOVL3, SLA2,
AK4, SLC26A2, PRRT2, MAPKAPK3, CFAP74, AZGP1, GPCPD1, TMEM163, CKMT1B, MROH8, HTR1D, MEF2D, MSRA, GAST, MDFI, SLC16A7, OR1N2, NFIC, RAD51C, KCND2, TAS2R3, DUSP29, FRMPD2, CRTC2, TMEM120B,
CHODL, IFNA6, SOAT2, DNASE1L2, NUDT8, LRRC18, CHRNB4, MS4A6A, PCYOX1L, REEP3, PPM1D, GLS2, SIRPG, RHCE, BTBD3, CABP2, LGI2, ANK1, ADAMTS15, PDE5A, GABPB2, DIAPH2, CPT1B, TMEM108, GNMT,
CA9, OR8B2, TMEM253, GPR20, RAPGEF5, POU5F2, USP17L17, RFLNB, MIR362, DUSP14, TH, SEL1L3, PRRT3, PCDHGA12, CLDN11, NME3, SLC25A53, PEG10, NUDT18, USP17L4, ETV1, SIT1, SLC6A2, RPS6KL1, GLP1R,
PAPPA, RDH16, ITGA10, CCDC63, SCD, CERK, PLXNA3, KRTAP1-3, TAS2R60, GRM4, MDGA1, AQP2, ITGA7, VAMP1, INPP4B, RNFT1, FAM131B, CAMK4, TRIM3, SHANK3, TEAD4, TUT4, KLHL21, TNFSF12-TNFSF13, ALAD,
KRTAP5-5, SPACA4, ABHD14B, KNDC1, SP1, TTLL3, CCR7, NREP, KCNK10, CASQ1, GOLGA7B, PKLR, PLEKHG4, TFAP2B, P3H3, ERC1, SOX15, CHIA, TET3, APOA2, ZNF878, BMP1, RGS3, PTPRT, KCNJ11,
TXLNA, EPHA1, CLDN22, FEM1A, SPSB4, MAPK11, MEDAG, OTUD7A, TUBG1, MAGEB2, DBP, PRM1, USP17L19, PDK2, UBTD1, SUSD6, NEFL, CLDN24, RNF182, TNNC2, FAIM2, STXBP2, PCSK6, IFNA16, TGM5,
SNX30, SYT9, PCK2, DSPP, ZNF454, VIL1, LGALSL, RASL11B, SAMD12, HSPA1A, CHST6, NR4A2, SMG1, ACTL10, PTPN22, COL19A1, MRM1, ATF3, FHIP2B, TPRA1, CTSW, CITED4, TCAF2C, LMOD1, LONRF3,
NTNG1, ZNF395, RSKR, CHAT, CCL11, MFAP2, AWAT1, SPOCK3, MYO18B, ATP6V0E1, EMX1, MVP, SLN, STX11, LTBP2, MMP17, KAZALD1, CARD11, B4GALNT1, DDN, LHX9, MFSD6, ANO3, MAGEA4, WWC1,
MTMR11, SCG2, MAGEA11, OARD1, CRTAM, LDLRAP1, EOMES, RASGRP2, KCNJ9, TROAP, TIAM1, PARM1, B3GNT3, KCNQ2, TMEM210, SERPINB1, GALR1, COL5A1, AOPEP, GAMT, RNF186, MARVELD2, IQCJ-SCHIP1, MSLNL, NTPCR,
NETO2, SLC60A1, SHF, PLA2G4C, CBLN3, CIC, SORCS3, GRIA3, SDC1, RTN4R, SNRK, MAPK15, VWA7, NCOA7, TNFSF12, STAC3, KRT24, MUS81, NDUFB11, TRAV12-2, FOXRED2, TNFRSF1B, FKBP6, MAP3K8, ZNF219,
PIM2, PTHLH, TLCD3B, RBFOX1, SLC18A2, OPRD1, OR5M9, RCAN2, MROH1, MCAM, FER1L4, HPCAL1, TLCD3A, KCNH3, MAPK12, PAQR4, IRF2BPL, DLGAP3, GDPD5, CNIH2, SEPTIN3, CYP2B6, JPH1, ZNF324, LDLR,
DNAH3, ARHGAP4, INSL5, MIR143, MPHOSPH9, SACK1G, RUNDC3A, SPSB2, JUP, CAMKK1, ACTRT3, ACSBG2, OR2W3, ADAMTS7, IL11RA, ZNF385B, VWA3B, WDHD1, UPK1A, CLDN4, MIR328, COL4A5, EPHA10, CRACDL, OPCML,
SERINC2, KASH5, GGACT, ASB18, SYT7, TPRN, TMT1A, ITGB1BP1, IGSF9B, OCLN, SETD7, TMEM201, SLC17A4, TAGLN3, SRGAP3, SIPA1L3, PITPNM1, ELAPOR2, RNF223, GJD2, CHST15, KCNIP4, NAT8B, TBX6, CELA2B,
FJX1, SLC4A11, KIAA1217, DOK3, DHRS11, GPR63, SDF2L1, FAT3, MFSD2B, WHRN, ATP6V1G2, OR1P1, OR14C36, RPH3A, ACKR4, CDC42SE1, CNTNAP1, TRAV12-3, CNNM4, SLC46A3, PCYT2, SUSD2, EBP, H1-6, TMEM59L,
DUSP10, MELTF, SERINC3, KLF7, CPNE5, LIMD2, FGFR1, CCDC28B, CRYM, IFNA2, USP17L13, HSPA4L, CHGB, TMEFF2, PCBP4, KRTAP20-2, MIR199A1, ERC2, VSNL1, CCDC74B, USP17L1, KCNC3, PER3, NOXRED1, STK10,
EPN3, OAS3, OR8D1, HMX2, ZC3H12A, KCNJ18, ETS2, KIAA0513, CHRNA3, PNRC1, SRI, NYX, GJB3, OSGIN1, HOXC5, GRM8, YIPF7, ENO2, STUM, PRAG1, MICAL2, UBASH3B, IFT140, SLC18A3, TNFRSF12A,
SLC8A2, RNF152, CAMK2A, KLF10, SLC38A12, MUC21, SH3GLB2, FOSL2, UNC13A, SELENON, HGH1, CLN5, UPK3BL1, SLC30A3, TMEM275, MLYCD, ARL9, USP17L10, TMEM141, CELA2A, ADORA1, MSANTD1, SH3BGR, SUSD3, TNFRSF25,
NIPSNAP3A, USP17L21, DYM, PTPRVP, OSBPL3, SYNE4, HTR2A, DHH, MRGPRX4, PIP5K1B, PXN, RNF122, TMEM151B, ACTRT2, WWOX, NUP210L, PLVAP, HAPLN4, TCAF2, RHD, AJM1, RORC, WIF1, OXR1, MIR191,
CAMK1G, THEM6, ITGA2, GRK5, GRK3, CNKSR3, USP17L20, EPB41L1, DBH, LY6G6C, OTUD6A, CCDC120, MAMSTR, A3GALT2, RASGRF1, KRTAP1-5, APOL1, AMIGO2, RTN4RL1, MAP7, SPATA2L, CCDC180, ASPH, PVALB, CHST5,
DIRAS1, DNAJB6, MIDN, FAM135B, JMJD1C, PRKCI, MYBPC3, IFNA10, PRSS53, SLC2A3, CGNL1, SLC16A11, IFNA5, NIPSNAP3B, LY6G6E, OR2AK2, FHIP1A, NKD2, ARMH4, CEP95, FUT1, ADGRF2P, ZRANB1, ACSS2, REV1,
TAS2R14, ATG16L2, XKR6, SOCS2, AKAP7, ALS2, PRXL2C, MIRLET7E, SPEG, SPAG8, ERVFRD-1, SCX, VSIG10L, AGBL2, SPAG1, SEMA3G, CNTNAP5, ZNF280B, RGS7, HMGCL, PAX2, ESPL1, SEZ6L, DIXDC1, TEX13C,
GLDC, CCL13, CLCN1, RAMP3, OVGP1, GCNT1, ANKRD13B, CYP2D7, TMEM174, THY1, FGF1, USP17L12, CA10, MAN1C1, L3MBTL1, MSMP, KLHDC7B, MAX, ZDHHC8, COL18A1, SLC25A22, TSPAN9, SCRT1, FCSK, CAMKK2,
LAYN, MIR221, LINC02210-CRHR1, GALNT9, GABRD, FLRT1, MIR23A, GPR75, OR1N1, PLCB3, PRELID3A, BHLHE40, REN, PRR19, YBX3, KRT222, CERCAM, NLRC5, RIF1, TM6SF2, GALNT18, AMH, NEURL1, SERPINE1, GRP,
RIPPLY2, TRDN, VIPR2, MAGEA8, HLCS, OR1E3, USP17L22, SLC16A10, TSPAN18, CD300LD, CRYBB1, PATJ, HTR1B, NFKBIE, OR1E1, TLCD4, LYNX1, SV2C, ZNF775, TBATA, SLC6A5, SLC47A1, ARHGEF37, MCM2, SAFB2,
ODF2, ERICH5, COMP, PLEKHO1, MAN2A2, DALRD3, PTPRU, NPTX1, TRIM71, CAMTA1, ABCA7, PLCH2, PMEPA1, ANG, SERGEF, CACNG3, TM7SF2, ABCC10, ZC2HC1C, TMEM54, TMEM25, THRSP, FOXJ2, ADAMTS2, CORIN,
TNNC1, CFP, AOX1, CERKL, TMEM270, CABP7, GMPR, TNN, POP5, MAGEA9, NADSYN1, NEUROD2, KCNJ12, PHYHIP, JHY, DIPK1A, TMEM132A, SH3PXD2A, ARHGAP9, SFTPD, DGKG, SH3BP1, RAP1GAP2, PGPEP1L, FAAP20,
TMEM62, ZDHHC2, CDON, TYRO3, GAD1, MMP23B, SFSWAP, SOHLH1, MAGEA9B, CNTNAP4, FNDC5, ARID5B, USP17L11, MIR505, ELMO3, SLC22A13, NABP1, MTUS2, EHD2, KCNIP1, USP17L15, SIRPA, GALNT16, RMI2, MIR24-1,
ATP1A1, ELANE, JADE2, CSDC2, CRHR1, CIMAP1B, MTCH2, MEGF6, LRRC30, PROSER3, NR4A3, CAMTA2, SLC3A1, NPAS4, SCN5A, SLC43A2, PPP1R16B, FNDC11, ICMT, FIBCD1, AQP6, FAM53B, EML3, JPH3, SLURP2,
AIFM3, ZDHHC14, COL27A1, IFNA8, TRAV38-1, RNF123, RET, PSD, REEP6, NECAB3, MAML2, EPB41, RRAGD, ABCC6, AFAP1L2, LYNX1-SLURP2, ASB16, IQCC, ABLIM1, PLXNA4, ANKRD33B, GRAMD1B, SPACA6, SYNE2, NBEAL2,
PLCD4, TRIOBP, KCNK3, STAP2, AAK1, USP3, BMP8A, PNMA8B, TMEM109, DRD2, CHRD, MIRLET7I, ORAI3, KCNC1, ZMYND8, XK, VPREB1, GMPPA, SLC2A13, ADAD2, UBN2, TSSK5P, PODN, PEAK1, ADAMTS10,
GFOD2, RASAL1, MORN1, HSPB1, SCN2A, DENND2B, PNKD, USP17L8, CASS4, HDAC10, LANCL3, TMOD4, EVA1C, KIF13A, OR51D1, MICAL3, DRAXIN, APOL4, MYO15A, SIRPB1, OR2T29, MRGPRX3, TMEM231, SLC7A14, ZNF750,
USP17L30, IFNA4, HOXA10, DUSP1, HAVCR1, MIR149, PITPNM3, YJEFN3, PXYLP1, MRGPRX2, BCL6, DYNLL1, INPP5J, OR13A1, MT-ND6, SAMD10, VWA5B1, OR8B3, RAB37, RNF144A, CA11, HSPA12A, ARHGEF38, WFIKKN2, TUBA8,
ATOH7, FXYD4, TRARG1, CCNE2, WT1-AS, SLC5A4, MRTO4, NPFF, SYNE3, ARPIN, EFNA1, PPP1CC, PIGZ, KHK, SBK3
